# Sfrp1 2-Expressing Population Quant-Seq GSE154852 1

Organism: Mus musculus
Source: Enrichr library RNAseq Automatic GEO Signatures Mouse
Set type: genes differentially expressed between conditions of a GEO RNA-seq study

Up-regulated or higher (250):
5031439G07Rik, Acp2, Adamts5, Adcy1, Adh7, Adra1b, Amigo2, Ankfy1, Ankrd1, Apol9b, Art3, Atp6ap2, Atp6v1c1, AW551984, B2m, Bach2, Basp1, Bend5, Bid, Bmp4, C1ra, Capns1, Cat, Ccl2, Ccl5,
Ccn4, Ccnl2, Cd47, Cenpm, Cenps, Cers5, Chmp4b, Chst1, Cmpk2, Cmtr1, Col1a1, Col5a1, Cox6c, Cp, Cpeb3, Csprs, Ctps2, Ctsa, Ctxnd1, Cxcl10, Cxcl12, Cyp51, Ddx60, Deptor, Derl1,
Dpcd, Dtx3l, Ehd4, Eif2ak2, Elavl2, Epb41l1, Epb41l4a, Erap1, Fads3, Fam110b, Fam50a, Fbxo3, Fcf1, Flt1, Fuca2, Galnt17, Gata3, Gatm, Gbp2, Gbp3, Gbp6, Gbp9, Gdnf, Gga2, Gla,
Gm10330, Gm12250, Gm43720, Gm6142, Gm7609, Gpnmb, Gria3, Grn, Gvin1, Gvin2, Gxylt2, H2-D1, H2-Q4, H2-Q7, H2ac23, H2ac25, Herc6, Hoxb13, Ifi203, Ifi204, Ifi211, Ifi35, Ifi44, Ifi47, Ifih1,
Ifit1, Ifit3, Ifit3b, Ifitm3, Ift22, Iftap, Igf2bp1, Igtp, Iigp1, Iigp1c, Il13ra1, Inpp1, Irf7, Irx1, Jak1, Kif3b, Lgals3, Lgals3bp, Loxl2, Lpin1, Lrrc75b, Ly6a, Ly6c1, Ly6e, Lypd6,
Man1c1, Marchf5, Marcks, Mars1, Mdh1, Med19, Med8, Mfsd1, Mindy2, Mmp2, Mndal, Mpped2, Mtch2, Myg1, Nampt, Ncaph2, Nfkbia, Npc2, Nsdhl, Nub1, Oas1a, Oas3, Oasl2, Oxct1, Pacsin3,
Pak3, Parp10, Parp12, Parp14, Parp3, Parp9, Pax3, Pcdh17, Pdhx, Pdlim1, Phf11d, Plaat3, Plekha2, Plin2, Pnma8c, Rpa2, Prr5l, Psmd10, Psme1, Psmf1, Ptn, Ptrh2, Rab32, Rapgef1, Rbmx,
Rcn1, Retreg1, Rgs17, Rigi, Rnf128, Rnf213, Rrp7a, Rsad2, Rtp4, Runx3, Satb1, Scarb2, Scrn1, Serpinb9, Sh3bp5, Shisa5, Siglecg, Slc11a2, Slc24a3, Slc25a11, Slc25a39, Slc38a4, Slc43a3, Slc48a1, Slc6a17,
Xdh, Sox11, Sox12, Sp100, Sparc, Sprr1a, Sqstm1, Srgap1, Ssbp2, Stat1, Syt7, Tafa5, Tapbp, Tbc1d9b, Tbx20, Tceal9, Tcirg1, Tent5a, Tgfbi, Tgtp2, Thbs2, Tlcd1, Tmem106a, Tmem134, Tmem176a,
Tmem176b, Tor1aip1, Tor3a, Trim12c, Trim25, Trim30a, Trim30d, Trim44, Trim5, Trip6, Ttc28, Uap1l1, Ube2l6, Usp18, Utp23, Wdfy1, Xaf1, Yif1a, Zbtb8os, Zcchc3, Zfp618, Zfp622, Zfp986, Znfx1, Zrsr2-ps1

Down-regulated or lower (250):
1700048O20Rik, Abcc1, Abtb3, Adam19, Adcyap1r1, Adgrl1, Agpat5, Akap5, Alcam, Amotl1, Ank, Ankrd10, Anln, Antxr2, Arap2, Arhgap18, Arhgap6, Arhgdib, Armcx4, Atp1b3, Atp8a1, Bltp3b, Bmp2, Brinp1, Btbd3,
Btg3, C1qtnf3, Ccnd1, Cd34, Cd44, Cdh13, Cdk17, Cdr2, Celf2, Cers4, Cgnl1, Champ1, Chn1, Clmp, Col11a1, Col4a1, Col4a2, Col8a1, Crabp1, Creb5, Cspg4, Ctnnd2, Cxadr, Dbt, Dcn,
Dkk2, Dkk3, Dlc1, Dlk1, Dock5, Dock8, Dpt, Dpysl3, Dusp4, Dusp6, Eeig2, Egr1, Eif1a, Elp6, Eps8, Eps8l2, Errfi1, Etv5, Ezr, F2rl1, Fam162a, Fam171a1, Fbn2, Fermt2, Fhl1,
Flrt3, Fn1, Fyttd1, Gabarapl2, Galnt3, Gap43, Gas2, Gas7, Gata2, Ggct, Gja1, Gm11407, Gm9732, Gpr149, Grb10, Hbegf, Hdx, Hes1, Hmga2, Hoxd13, Htr1b, Idh3a, Ier2, Igf1r, Igf2r,
Igfbp4, Igfbp5, Igsf10, Il33, Inhba, Irf2bp2, Itga6, Itga7, Itgb1, Jph1, Kctd12, Kif23, Klf2, Klhl2, Klra4, Lama2, Lamb1, Lbh, Lclat1, Lmo7, Lrrc17, Lrrc8c, LTO1, Fez1, Mab21l2,
Macrod2, Maf, Mageh1, Man1a, Map1a, Map7d3, Mast4, Mcpt8, Mef2c, Hgf, Mex3b, Mfap5, Mgmt, Mgp, Mmd, Mn1, Mrps6, Msln, Mtus1, Mxra8, Ncbp2, Nek7, Nes, Neto2, Nexn,
Nfat5, Nfib, Niban1, Nipal1, Nipsnap1, Nova1, Npnt, Npr3, Nr4a2, Nrcam, Nrgn, Nrn1, Oaf, Ogn, Osbpl3, Otud4, P2rx7, P4ha1, Palld, Pcdh19, Pcdh20, Pdcd6ip, Pde3b, Pdgfra, Peak1,
Phlda1, Pi15, Plod2, Pmepa1, Polr2m, Ppp1r2, Prdm8, Prkg2, Prrx1, Ptges, Ptgis, Ptgs1, Ptgs2, Ptprf, Pusl1, Raet1e, Rbm47, Rbms3, Rbpms, Rftn1, Rgs2, Rhoa, Ripk3, Rora, Rps6ka6,
Aig1, Sgms2, Spp1, Shroom2, Siae, Sike1, Slc16a3, Slc4a7, Slc5a3, Slit2, Smim3, Snrpn, Sod3, Spock3, Spred1, Spry2, Spry4, Stc1, Stc2, Stxbp6, Sulf1, Svip, Syncrip, Tacc1, Tacc2,
Taf1d, Tagln, Tcf4, Tenm3, Tenm4, Tgfbr2, Thbd, Thy1, Tipin, Tmeff2, Tmem200a, Tmem45a, Tmem47, Tnfrsf26, Tpd52, Tpm4, Tusc3, Ubash3b, Unc13c, Usp10, Wnt7b, Zbtb38, Zfhx4, Zfp503, Zfp521

Study: GSE154852
